# A549 SRT3025 HCL 10NM 24H

Organism: Homo sapiens
Source: Enrichr library Sciplex Drug Perturbation Signatures 2025
Set type: genes differentially expressed after treatment with a drug or compound
Resource: https://jaspar.elixir.no/

Up-regulated or higher (499):
AARS1, ABCC1, ABCC2, ABL1, ACACA, ACAP2, ACTG1, ACTN1, ACTN4, ADAMTS10, ADNP, AGTPBP1, AKAP1, AKAP10, AKR1B10, AKR1C2, AKR1C3, ALCAM, ALDH1A1, ALDH3A1, ALDH3B1, ANKRD11, ANKRD26, ANXA1, ANXA2,
AP1S3, AP2B1, APLP2, APRT, AREG, ARHGAP12, ARHGAP18, ARID1A, ARPC5, ARRB2, ASPH, ATAD1, ATAD2, ATAD5, ATIC, ATP2B1, ATP2B4, ATP5F1E, ATP5MJ, ATRX, AVL9, BAZ1B, BCLAF1, BMP6, BRCA1,
BRD2, BSG, BTBD7, BUD23, BZW2, CA12, CA8, CACNA2D1, CADM2, CALR, CAMK1D, CANX, CAPN1, CARHSP1, CAV1, CCDC68, CCNY, CCT6A, CCT7, CD63, CDC123, CDC42SE2, CDC73, CEP128, CHCHD3,
CHN1, CHORDC1, CHSY1, CHUK, CKAP4, CLCN3, CLINT1, CLPX, CMC2, CMSS1, CMTM6, COG8, COL5A2, COPB2, COX15, COX5B, COX6A1, COX8A, CPLX2, CPNE4, CREB1, CRTAC1, CRTAP, CSE1L, CSNK1G3,
CTCF, CTSZ, CWC27, DAG1, DCP1A, DCUN1D4, DDX46, DDX56, DENR, DERA, DGKH, DIDO1, DLG1, DLG5, DMXL2, DNAJC1, DNAJC10, DNAJC11, DNAJC22, DNAJC9, DNM1, DOCK10, DOCK5, DSPP, DYNC2I2,
DYRK1A, E2F3, EEF1D, EEIG1, EHMT2, EIF3A, EIF3B, EIF3D, EIF4E2, EIF4G2, EIF5AL1, EIF6, EML4, EMP2, ENO1, EPC1, ERC2, ETFA, ETNK1, EXT1, EZH2, FAM120A, FAM13A, FARSB, FILIP1,
FKBP10, FLNA, FNBP4, FTL, FUCA2, GABPB2, GALK2, GAPDH, GATAD2A, GDNF, GLIS3, GNAI1, GNB1, GNPDA1, GOLGA4, GOLGB1, GPR39, GPRC5A, GPS2, GPX2, GRIPAP1, GSPT1, GSTO1, GSTP1, GULP1,
H2AZ1, H3-3B, HADHA, HAUS2, HECTD1, HECW1, HERC4, HLCS, HMBOX1, HMGCS1, HOOK3, HSP90AA1, HSP90AB1, HSP90B1, HSPA4, HSPBP1, IARS1, IDE, IGFBP3, ILRUN, IMMP2L, INAVA, INSIG1, IQCB1, IRS2,
ITPRID2, KATNAL2, KDELR1, KDM4C, KDM5A, KIAA0232, KIF20B, KIF23, KLHDC10, KLHL5, KMT2C, KNL1, KPNB1, KRIT1, KRT18, KRT8, KRT81, KTN1, LARGE1, LDHA, LDLRAD3, LGR4, LGSN, LIMCH1, LIMK2,
LMBRD1, LNPEP, LNX1, LPCAT3, LRPPRC, LUC7L2, LYRM7, MAML2, MAML3, MAP1B, MAP4, MAP4K5, MAP7, MAPKAP1, MARCHF5, MARCHF6, MARCKS, MBD4, MBNL1, MBTPS2, MCM4, MCM6, MCM8, MCRS1, MEIS2,
MELK, MGST1, MINK1, MLEC, MMS22L, MORC4, MORF4L1, MRTFA, MRTFB, MTDH, MTFR1, MTHFD1L, MTRR, MUSK, MYBBP1A, MYO19, MYO1B, MYO1E, MYO9B, MYOF, NCALD, NDUFAF6, NDUFS1, NECTIN2, NEDD8,
NEK2, NOL8, NOLC1, NPAS2, NPM1, NR6A1, NRCAM, NSD3, NT5C3A, NTS, NUDT5, NUP107, NUP210, OGDH, OSBPL10, OTUD4, PA2G4, PAFAH1B3, PALS2, PAPSS2, PATL1, PBX1, PCMTD1, PCSK5, PDE7B,
PDHX, PDIA4, PDS5B, PEG10, PELP1, PFN1, PGAP2, PHF21A, PKM, PLEKHA7, POLK, POLR2L, PPCDC, PPIB, PPP1R14B, PPP3CA, PPP6R3, PRIM2, PRKACB, PRKDC, PRNP, PRP4K, PRTG, PSMB3, PSMD1,
PSMD5, PSMD8, PSMF1, PTER, PTGR1, PTGS2, PTP4A1, PTPRS, RANBP2, RAPH1, RARS2, RB1CC1, RBBP8, RBL1, RBM10, RBM26, RBM4, REPS1, RESF1, RGS17, RHOF, RMND5A, RNASE3, RNASEH1, RNF217,
RNFT2, ROCK2, RPL14, RPL29, RPL32, RPL35, RPL7A, RPL8, RPLP1, RPLP2, RPS16, RPS2, RPS24, RPS29, RPS3, RPS8, RRBP1, RRM1, RRP7A, RSRC1, RTN3, S100A10, S100A4, SACS, SAMD4B,
SCAF11, SCD, SCLT1, SDHB, SEC13, SEPTIN7, SERPINA2, SETD3, SETX, SFTPA2, SH3D19, SIL1, SKA2, SLC23A1, SLC25A12, SLC35F5, SLC38A10, SLC38A6, SLC38A9, SLC39A10, SLC3A2, SLC7A7, SMARCB1, SMG1, SMYD3,
SNRPA, SNW1, SNX29, SOX9, SP3, SPATA17, SPATS2, SRP68, SRRM2, SSRP1, STK24, STMN1, STRN, SUPT20H, SYAP1, SYTL2, SZT2, TACC2, TAF1, TAF3, TAGLN2, TANC1, TANGO6, TAOK1, TAPT1,
TAX1BP1, TBCA, TBL1XR1, TCERG1, TEAD1, TFB1M, TGM2, TIAL1, TIMELESS, TIMM23, TLN1, TLR6, TM4SF1, TMBIM1, TMBIM6, TMED3, TMEM164, TMPO, TMSB10, TMX1, TNFRSF1A, TNPO2, TOR1AIP2, TPGS1, TPI1,
TPM3, TPT1, TRA2B, TRIM28, TRIM9, TSEN2, TSEN34, TSLIG1, TSPAN14, TSPO, TTC7A, TUBA1B, TUBD1, UBA1, UBAP1, UBC, UBE2E2, UBE2R2, UBL4A, UCHL1, UGDH, UQCC1, USH1C, USP47, UTP14A,
UTY, VARS1, VASP, VIM, VIRMA, VPS25, VPS29, VRK2, WDR1, WWP1, XRCC1, YME1L1, YWHAB, ZBTB20, ZC3H18, ZFR, ZMYND8, ZNF142, ZNF260, ZNF292, ZNF407, ZNF507, ZNF546, ZNF680

Down-regulated or lower (499):
ABCC3, ABCC4, ABHD18, ABHD2, ABHD3, ADCY9, ADGRE5, AGAP1, AGFG1, AGO2, AHCYL2, AHI1, AHNAK, AKR1B1, AKR1C1, AKT3, ANKH, ANKIB1, ANXA4, AOPEP, AP2A1, AP4E1, APP, AQR, ARFGEF1,
ARFGEF2, ARHGAP24, ARHGAP26, ARHGAP35, ARID1B, ARL15, ARMC9, ARSD, ASAP1, ASAP2, ATE1, ATF7IP, ATG7, ATL2, ATP2A2, ATXN7L1, AUTS2, AZIN1, B4GALT1, BAIAP2L1, BAZ1A, BCAS3, BICC1, BICDL1, BIRC6,
BLTP2, BMPR1B, BRD4, BRWD3, C1RL, CACNA1D, CALM1, CAMK2D, CAMKMT, CAPNS1, CCDC91, CCNI, CCT4, CDC25C, CDC27, CDC42BPA, CDC42BPB, CDK12, CDK13, CEACAM6, CEMIP2, CENPB, CEP170, CEP95, CERS6,
CHD7, CKAP5, CLASP2, CMIP, CMTM8, CNKSR3, CNNM2, CNOT10, CNTN1, CNTNAP3B, COA1, COL27A1, COL4A3, COL4A5, COP1, CORO2A, CP, CREBBP, CSGALNACT1, CSNK1D, CSNK2A2, CST3, CSTPP1, CTDSPL2, CTNNBL1,
CTSD, CUEDC1, CUL5, CUX1, CYP20A1, CYP24A1, CYRIB, CYSTM1, DAPK1, DCAF6, DDX17, DENND5A, DENND5B, DHX32, DHX8, DIAPH1, DIAPH2, DIP2C, DIXDC1, DNAH14, DNMT3A, DOCK1, DOCK9, DSCAML1, DST,
ECE1, EDN1, EFNA5, EHBP1, EIF2S3, EIF4G3, ENOX2, EPB41, EPB41L1, ERBB2, ERC1, ERCC6L2, ERRFI1, ESYT2, EVI5, EXOC5, EXOC6, EXOC6B, EYA4, EZH1, FAF2, FAM107B, FAM177A1, FAM222B, FANCA,
FANCC, FAR1, FBXL17, FBXO28, FBXW8, FCGBP, FGA, FGB, FHIT, FKBP2, FN1, FNBP1, FNDC3B, FRK, FRS2, FTO, FXYD5, GALNT15, GAPVD1, GATAD1, GBE1, GLS2, GMDS, GNB5, GOLM1,
GPCPD1, GRAMD1A, GSK3B, GSR, GTF3C2, HDAC8, HDLBP, HELZ, HERC1, HIP1, HNRNPL, IBTK, ICE2, IER5L, IFT81, IGF1R, IGF2BP3, IL13RA1, ILKAP, IMMT, IP6K1, IPO11, IPO7, IQGAP1, ITCH,
ITGA3, ITGB1, ITGB5, IWS1, JADE1, JMJD1C, KANK1, KANSL1, KANTR, KCMF1, KCNT2, KIF13B, KIF14, KIF2A, KIFC3, KPNA4, LARP1B, LASP1, LETMD1, LGALS3BP, LIMD1, LLGL2, LONP2, LPGAT1, LPP,
LRMDA, LRP6, LTBP1, LUC7L3, LYN, MAP2K4, MAP3K1, MAP3K20, MAPK8, MARCHF7, MCM3AP, MED13, MED13L, MEF2A, METTL16, MIDN, MKLN1, MLLT10, MON2, MPP3, MPZ, MSI2, MSRA, MTCL2, MTUS1,
MUC5AC, MUC5B, MVP, MYADM, MYCBP2, MYEF2, MYO1D, MYO9A, N4BP2L2, NAA15, NACC1, NAP1L4, NBEA, NCOA3, NCOA6, NCOA7, NCOR2, NDUFA10, NDUFAF5, NEDD4, NEDD4L, NF1, NFE2L2, NINL, NIPSNAP2,
NLK, NOL11, NPLOC4, NR2C1, NR2C2, NR2F2, NRG1, NRP1, NSMCE2, NT5C2, NTN4, NUCB1, NUCKS1, NUFIP2, NUMB, NUMBL, NUP160, NUP214, OSGIN2, OTUD7B, PACS1, PAPOLA, PAPPA, PARD3B, PCNX2,
PDCD6IP, PDE10A, PDE4D, PDE7A, PDE8A, PEAK1, PHGDH, PHLPP1, PHLPP2, PIAS1, PICALM, PIR, PKP4, PLA2G4A, PLAUR, PLCB1, PLCB4, PLCE1, PLD3, PM20D1, PMEPA1, PNPLA8, POC1B, POLG2, POLR1A,
PPIG, PPP1CA, PPP2R3C, PPP2R5C, PPP6R2, PRELID2, PRKAG1, PRKCA, PRKCQ, PROC, PRPF38B, PRPF6, PRRC2B, PSD3, PSME4, PTK2, PTP4A2, PTPN12, PTPRA, PTPRK, PTPRM, QRICH1, R3HDM1, R3HDM2, RAB1A,
RAB5A, RACK1, RANBP17, RAP1B, RAP1GAP2, RASSF3, RBFOX2, RBM47, RBMX, RERE, RHPN2, RIN2, RNASE12, RNF130, RNF145, RNF216, RNPS1, RPL23, RPL23A, RPRD2, RPS6, RTN4, S100A6, SBF2, SBNO1,
SCAF8, SCAI, SCAMP2, SEC31A, SEMA3C, SEPTIN6, SERINC5, SERPINB1, SETD5, SEZ6L2, SHTN1, SIPA1L3, SLC12A2, SLC25A16, SLC2A6, SLC35B4, SLC35D2, SLC35E3, SLC35F3, SLC35H1, SLC39A11, SLC7A5, SLMAP, SLTM, SMAD2,
SMAD3, SMIM44, SOS1, SPACA6, SPAG1, SPAG9, SPG11, SPG7, SPINT2, SPIRE1, SPPL2A, SRGAP1, SRSF4, SSH2, ST3GAL3, ST6GAL2, STAT3, STIM1, STK32B, STX5, SUPT6H, SYMPK, SYNJ2, SYT1, SYT13,
TAOK3, TBCE, TBL1X, TCF12, TCF20, TCF25, TET3, TFPI, TGIF1, THRAP3, THRB, THSD4, TM7SF3, TMEM135, TMEM245, TMEM65, TMOD3, TNKS2, TNPO1, TNRC6B, TOP6BL, TPD52, TPM4, TRAF3, TRAPPC9,
TRPM7, TTC17, TTC19, TTC28, TTC3, TUBA1C, TUT4, TXNRD1, UBASH3B, UBE2H, UBE4A, UBN2, UBR3, UBXN4, UNC13B, URI1, USP15, USP3, USP32, USP33, USP34, USP53, USP9X, VGLL4, VPS13B,
VPS53, WWC1, WWC2, WWOX, XPO1, YAP1, YIPF4, YWHAQ, YWHAZ, YY1, ZBTB4, ZCCHC7, ZFAND3, ZFAND5, ZFAND6, ZFHX3, ZFYVE27, ZMYM2, ZNF146, ZNF148, ZNF254, ZNF518A, ZNF609, ZYG11B
